Genes Down-Regulated In OPCs Of R6/2 Vs WT PMID32681824
Mus musculus, Enrichr library HDSigDB Mouse 2021

Study: PMID:32681824
Set type: gene signatures collected for Huntington's disease research
Resource: https://www.hdinhd.org/

Genes (40):
Abhd2, Akt3, Ankrd11, Apoe, Arhgap31, Atp2b1, Bach2, Cacna2d3, Cd81, Cd9, Chst9, Ckb, Crlf3, Cspg5, Cst3, Ednrb, Emid1, Epn2, Gpc5, Gpm6b, Gpr37l1, Kcnq3, Kcnq5, Npas3, Nxph1,
Pcp4, Pde10a, Pdgfra, Penk, Ppib, Ppp3ca, Prkd1, Ptn, Ptprz1, Rgs9, Serpine2, Spag5, Thsd7a, Tmem108, Vcan
